MSR1
Homo sapiens, Harmonizome dataset LINCS L1000 CMAP CRISPR Knockout Consensus Signatures

macrophage scavenger receptor 1. This gene encodes the class A macrophage scavenger receptors, which include three different types (1, 2, 3) generated by alternative splicing of this gene. These receptors or isoforms are macrophage-specific trimeric integral membrane glycoproteins and have been implicated in many macrophage-associated physiological and pathological processes including atherosclerosis, Alzheimer's disease, and host defense. The isoforms type 1 and type 2 are functional receptors and are able to mediate the endocytosis of modified low density lipoproteins (LDLs). The isoform type 3 does not internalize modified LDL (acetyl-LDL) despite having the domain shown to mediate this function in the types 1 and 2 isoforms. It has an altered intracellular processing and is trapped within the endoplasmic reticulum, making it unable to perform endocytosis. The isoform type 3 can inhibit the function of isoforms type 1 and type 2 when co-expressed, indicating a dominant negative effect and suggesting a mechanism for regulation of scavenger receptor activity in macrophages. [provided by RefSeq, Jul 2008] (NCBI Entrez Gene Database, 4481)

Link: https://ncbi.nlm.nih.gov/gene/4481
Set type: gene perturbation
Association: gene-gene associations by differential expression of gene A following perturbation of gene B
Measurement: gene expression by L1000 assay

Increased expression (250):
ALCAM DEFB1 LCN2 AQP3 ARG1 PDZK1IP1 TYRP1 KLK10 ATP6V1D RNF167 CXCL1 MAL ACSM3 CXCL8 STAT3 KLK7 KYNU S100A7 EIF1AY QPCT CARMIL1 KLK11 CTSS PSAT1 SULT1C2
KLK6 LORICRIN SNX10 SELL AK4 S100A12 ANXA1 SERPINB4 LAMP3 SRC AQP9 BCL2A1 TNFAIP2 CALB1 DEFB4A CSGALNACT1 SERPINB3 NEBL SLC4A1 GCA S100A9 FXYD2 HAL SORD ID4
KRT1 ACP3 HSPA2 CDSN FAM171A1 PI3 BBOX1 NUSAP1 CHAC1 LGR5 TNFSF10 LTA4H KRT6A STC1 MYO5A CYP4F3 TSPYL5 FGR PTGS2 BCL11A DSG1 XPO7 TARBP1 TACSTD2 CAST
NAV2 DPYS RNASE6 YPEL5 KLK5 TFDP2 TPD52 SPRR1B GARS1 GLO1 CSF2RB PAIP2B TRIM29 CALML3 CSTA BHMT KLK13 SERPINB2 RCAN1 C1GALT1 SET ANXA3 VNN1 DHRS3 ENO2
FGFR1 CCNB1IP1 KRT2 IDE GLDC RRAGA BIRC3 CTSV SLC6A14 ARL4A ENPP4 LBH KRT15 SOX10 SAT1 KDM5D ADD2 SLC17A1 DHCR24 DIO1 GSTP1 AQP1 CSRP1 IVNS1ABP ADGRG6
KLK8 MT1X NDRG1 CEP70 TYR NUDT4 RNF144A GDF15 IL15 MT1G RIPK2 IPO13 HMGCS1 IER3 TRAK2 S100A8 MNAT1 ALDH8A1 SLC7A7 PLBD1 ERBB4 ABHD5 KRT5 RARRES1 TP63
MFF TLR4 GLYAT CDH1 ST6GAL1 CDC42SE1 CRYL1 CD9 IQGAP1 SPINK5 PHACTR1 NIPSNAP1 NPHS2 ADM PKP4 FCGR3B FAM111A PECR MFAP3L PRAME CEMIP CYP1B1 RNASE3 FGF13 FOLR1
WAC JPT2 WFDC2 ALDH5A1 FOSB CLNS1A KRT14 ALDH2 ALOX15B HLA-F-AS1 RTN3 S100A2 DHRS9 FCN1 WNK1 RRAGD ATP6V1A NFATC3 STOM SLCO4C1 IDI1 NPC2 PRODH CYP4A11 C1orf115
PLPPR1 CDH3 MYO1C DNAJC6 PIK3CB MPP1 PAH CTSH ESRP1 FAIM JAG1 SH3YL1 ATP10B ACSL1 VSNL1 OXA1L SEMA4D CEBPD AP1S2 TM7SF2 CRYM UCHL1 GNAL MT1F SGMS1
KRT6B NME4 FOXC1 H2AC6 MAFB FMO1 PF4 SPRR2B MAPK14 SLC18A1 LY6G6C PDZD8 GET1 LCE2B DMTN SCNN1A FAXDC2 GRB7 COBL CCNA1 SLCO1B3 SLC17A3 RHCG SCEL TNFAIP3

Decreased expression (247):
GAPDH, DLK1, SSBP2, PEG10, COMP, DHRS2, PLA2G2A, PEG3, METRN, TIMM22, KRT8, C3, THBS4, TAGLN, ENPP1, CXCL14, AGR2, TENT4A, MDK, MB, PAN2, KRT19, RAMP1, MFAP5, TSPAN13,
COL10A1, TIMP3, C1QA, GAS1, HOXC6, KRT18, CHGB, MEG3, AMDHD2, POSTN, AKR7A2, FZD2, SCGB2A1, MUC5B, COL16A1, TGFB3, CLEC11A, TFF3, EDNRA, ASPN, MGP, LUM, HSD17B2, KRT20, KLHL41,
PMP22, SFRP4, TFF1, MBOAT7, NDUFA6, GOLGA8A, CXCL13, MYBPC1, SLC26A3, PTN, RFTN1, MICALL2, PDGFRL, ABHD3, GREM1, SLC38A1, LPAR1, NPTX2, MTA1, SI, LPCAT1, ESR1, SLC20A1, SCGB2A2, CKM,
SCGB1D2, XYLT1, CILP, TYMP, SLIT2, TNNI2, MAGEA3, WSB1, CCND1, COL14A1, ZNF83, MMP2, SMC1A, ARHGEF40, A2M, KRT7, CLU, ADGRG2, ISYNA1, MYOT, ACADVL, CEL, HK2, ABCC3, PXMP2,
TENM3, TNFAIP6, IL32, TNNT1, LY6E, BSG, CCL8, MYL2, TIMP1, USP13, IGF2BP3, C1QB, EDN3, CAMK2N1, SLC26A2, SERPINF1, TENT5A, CCL2, ASS1, DPM3, NNMT, RTN2, AKR7A3, FKBP11, DDR2,
SEMA6A, SGCE, PLEKHM1, MEST, CHI3L1, COL6A3, DNMT1, TNNI1, LDHA, MAGEA12, PDLIM5, COL6A2, CARD10, CD52, MAEA, SCARB1, GCG, TNNC2, AMIGO2, GUSB, EVA1B, RABAC1, TBX3, EEF1A2, TPM2,
GNA11, TACC3, IKBKE, CRIP2, TTN, PCGF3, RGS16, PLA2G4A, FBLN1, TLE2, S100A4, MYL1, SDC2, PRDX2, PPP4C, PHACTR2, SDHA, DES, RGS13, ID1, PCOLCE, TCF4, TMEM70, TMEM158, AEBP1,
CSAD, MSLN, SNRPB, BST2, CNR1, ZG16, MSANTD2, DGKZ, VAMP5, UGT2B17, ISLR, OBSL1, SMARCC2, PXDN, TGFB1, DDX17, CDC20, SLC35D1, CD320, IGFBP6, PLEKHO1, TWIST1, ALDOA, PI4KA, MAGED1,
CD63, PCNA, NID2, AKT1, CSRP3, DCN, CHPF2, MEP1A, SKIC2, SKP2, GALNT6, REV3L, LTBP4, CFD, CRY1, ADRA2A, DICER1, ARL14, SERPING1, SOBP, FBLN2, AK1, ARNT2, PIGG, CLCA1,
PEX2, FIS1, DAZAP1, MTRR, CNPY2, SCAF4, MYH2, PAXIP1, SRPX, SPARCL1, PARP12, TNNC1, LAMA2, PYCARD, ADAM9, ROBO1, ZEB1, MMP1, MOXD1, MXRA5, CXCL9, ACTA1
